Organism: Homo sapiens
Source: Harmonizome dataset CMAP Signatures of Differentially Expressed Genes for Small Molecules
Set type: small molecule perturbation
Association: gene-small molecule associations by differential expression of gene following small molecule perturbation
Measurement: gene expression by microarray

Increased expression (100):
- PHLDA1 (pleckstrin homology like domain family A member 1)
- PPP1R15A (protein phosphatase 1 regulatory subunit 15A)
- ZFP36L2 (ZFP36 like 2 zinc finger CCCH-type)
- BTRC (beta-transducin repeat containing E3 ubiquitin protein ligase)
- GYPB (glycophorin B (MNS blood group))
- SMAD5 (SMAD family member 5)
- TSC22D3 (TSC22 domain family member 3)
- TBKBP1 (TBK1 binding protein 1)
- HOXC5 (homeobox C5)
- PCDH11Y (protocadherin 11 Y-linked)
- H3C2 (H3 clustered histone 2)
- ITPR1 (inositol 1,4,5-trisphosphate receptor type 1)
- WNT16 (Wnt family member 16)
- ZNF442 (zinc finger protein 442)
- CD46 (CD46 molecule)
- RPS4Y1 (ribosomal protein S4 Y-linked 1)
- DUSP1 (dual specificity phosphatase 1)
- ZZEF1 (zinc finger ZZ-type and EF-hand domain containing 1)
- MAFF (MAF bZIP transcription factor F)
- INHBE (inhibin subunit beta E)
- DPY19L1P1 (DPY19L1 pseudogene 1)
- DDIT3 (DNA damage inducible transcript 3)
- TUBA3C (tubulin alpha 3c)
- JUN (Jun proto-oncogene, AP-1 transcription factor subunit)
- EGR4 (early growth response 4)
- KLK13 (kallikrein related peptidase 13)
- ODAD2 (outer dynein arm docking complex subunit 2)
- TNFAIP3 (TNF alpha induced protein 3)
- ATF3 (activating transcription factor 3)
- HEXIM1 (HEXIM P-TEFb complex subunit 1)
- KCNH2 (potassium voltage-gated channel subfamily H member 2)
- SLC12A4 (solute carrier family 12 member 4)
- APC (APC regulator of Wnt signaling pathway)
- MCL1 (MCL1 apoptosis regulator, BCL2 family member)
- FRMPD4 (FERM and PDZ domain containing 4)
- OASL (2'-5'-oligoadenylate synthetase like)
- SQLE (squalene epoxidase)
- FGF18 (fibroblast growth factor 18)
- FOSB (FosB proto-oncogene, AP-1 transcription factor subunit)
- TGFB2 (transforming growth factor beta 2)
- ATF7IP (activating transcription factor 7 interacting protein)
- SPTB (spectrin beta, erythrocytic)
- APOBEC3C (apolipoprotein B mRNA editing enzyme catalytic subunit 3C)
- EPOR (erythropoietin receptor)
- CEACAM5 (CEA cell adhesion molecule 5)
- EGR1 (early growth response 1)
- PICALM (phosphatidylinositol binding clathrin assembly protein)
- NTF3 (neurotrophin 3)
- IFT38 (intraflagellar transport 38)
- CD300C (CD300c molecule)
- VARS1 (valyl-tRNA synthetase 1)
- OVGP1 (oviductal glycoprotein 1)
- GADD45A (growth arrest and DNA damage inducible alpha)
- GULP1 (GULP PTB domain containing engulfment adaptor 1)
- PMAIP1 (phorbol-12-myristate-13-acetate-induced protein 1)
- NR4A1 (nuclear receptor subfamily 4 group A member 1)
- PPP5C (protein phosphatase 5 catalytic subunit)
- KLF2 (KLF transcription factor 2)
- DUSP4 (dual specificity phosphatase 4)
- SAA4 (serum amyloid A4, constitutive)
- MYL10 (myosin light chain 10)
- SIX3 (SIX homeobox 3)
- NRL (neural retina leucine zipper)
- RAB11B (RAB11B, member RAS oncogene family)
- PICK1 (protein interacting with PRKCA 1)
- CCNG2 (cyclin G2)
- GEM (GTP binding protein overexpressed in skeletal muscle)
- CMKLR2 (chemerin chemokine-like receptor 2)
- KLF6 (KLF transcription factor 6)
- CHD1L (chromodomain helicase DNA binding protein 1 like)
- EFNA3 (ephrin A3)
- CALCR (calcitonin receptor)
- NFATC3 (nuclear factor of activated T cells 3)
- EAF2 (ELL associated factor 2)
- RPGR (retinitis pigmentosa GTPase regulator)
- WDTC1 (WD and tetratricopeptide repeats 1)
- FOS (Fos proto-oncogene, AP-1 transcription factor subunit)
- TRIM2 (tripartite motif containing 2)
- SLCO2B1 (solute carrier organic anion transporter family member 2B1)
- SOS1 (SOS Ras/Rac guanine nucleotide exchange factor 1)
- MBD1 (methyl-CpG binding domain protein 1)
- PDE6B (phosphodiesterase 6B)
- PER1 (period circadian regulator 1)
- ZNF280A (zinc finger protein 280A)
- MALL (mal, T cell differentiation protein like)
- PI4K2A (phosphatidylinositol 4-kinase type 2 alpha)
- OLFML2A (olfactomedin like 2A)
- IRS2 (insulin receptor substrate 2)
- C8ORF60
- FRMD4B (FERM domain containing 4B)
- DSCAM (DS cell adhesion molecule)
- GSK3A (glycogen synthase kinase 3 alpha)
- ASIC4 (acid sensing ion channel subunit family member 4)
- ATAD5 (ATPase family AAA domain containing 5)
- ZBTB17 (zinc finger and BTB domain containing 17)
- TRIM15 (tripartite motif containing 15)
- AGTR2 (angiotensin II receptor type 2)
- RAD51 (RAD51 recombinase)
- GPR68 (G protein-coupled receptor 68)
- EIF3F (eukaryotic translation initiation factor 3 subunit F)

Decreased expression (98):
TARS2 FOCAD TLR5 ASB9 SUZ12P1 B3GALT4 LINS1 SCAMP4 PARP16 RNF31 KATNBL1 GOLGA8B PRKX TPCN1 MICALL2 NUDT18 STEAP4 FBXO22 KCNK15 CLSPN VWA1 GBF1 NHEJ1 P2RY6 WDCP
IL17RA ENO2 MXD3 DEAF1 SKI TGS1 PRICKLE3 CRABP1 NRTN LYPD1 PPP1R26 MAMLD1 BBS10 FAM222B TRIM25 IL4R CLCN5 SLC12A5 DTX4 STIMATE MAGEF1 KAT2A PARD6A RPAP1 EXD3
SLC25A21 VASH1 ZBTB25 TMEM121 GPATCH1 ROBO3 RNF220 SAYSD1 RAB11FIP5 E4F1 USP5 ZNF747 MBOAT2 GINS4 HPN BCAS1 TBL3 TNFRSF11A TGFB1I1 ARHGEF16 MUC3B LYRM9 VAV1 ARAF CD79B
FLJ22184 FBXO46 PCNX4 CRYBG3 NCAM2 CNNM1 IQSEC2 ZNF586 MRPS18C UAP1L1 ZNF324 LRRC8E VGF SLC9A2 GTPBP2 SDC3 APOLD1 SPINK5 PPM1F TNRC6B VAX2 WDR25 RAI14

Set: quinisocaine-4791
